Organism: Homo sapiens
Source: Enrichr library LINCS L1000 Chem Pert
Set type: genes differentially expressed after treatment with a drug or compound
Resource: https://clue.io/

Up-regulated or higher (107):
NFATC3, KLK10, CALM1, ODC1, H1-2, EIF4G3, KDM3A, CADM1, CDKN1A, IL1R2, LAMP3, AKAP8L, KLK11, RSRP1, ISYNA1, UCHL1, H2AC25, HMOX1, SAT1, CCNG2, MAST3, FTH1, H2BC6, NR4A2, SYNE3,
H2BC12, CENPE, CHI3L1, SLC2A3, ID1, SERINC5, IDI1, ASCL1, FOSB, SHTN1, MLF1, COL4A5, ZFP36, SPA17, CCNA1, HSPA4L, HSPA6, INSIG1, SGPP1, FAM117A, CACNA2D2, ALDOA, PLEKHB1, IP6K2, TENT5A,
ALB, MAN1A1, BRD2, FGA, H2BC12L, EGR1, TRPS1, BTG2, H2BC9, COL2A1, SULT1A1, PDE4DIP, SLC25A5, TFRC, H2BC7, KLHL21, MEF2C, PIK3R3, PNP, ORM1, EPHX1, NEU1, GTF2B, WIPI1, DRC9,
AK1, BNIP3, GALNT3, CDC42BPA, DNAJB1, PAPSS1, HSPA1A, LAGE3, NELL2, RBP1, CCDC85B, ASS1, PSMD10, ATF3, CALCA, DLK1, HP, BNIP3L, KRT23, STK26, H2BC5, PEG10, TOB1, RPS6KA1, RGCC,
TMEM45A, CKS2, PAPSS2, H2AC6, QPRT, SQSTM1, NEDD4L

Down-regulated or lower (123):
ACP2 ACTG2 ANXA1 APOD AQP3 ARID5B AXL CALD1 CBR3 CCL2 CCN1 CEACAM6 CFD CLU CNN1 COL3A1 CRIM1 CSRP1 CXCL10 CXCL12 CXCL14 CXCL9 DEPP1 DKK1 DMD
DPYD EDN1 EIF5A FAIM FOSL1 GBP1 GBP2 GREM1 GUSB HOPX HOXB7 IFIT5 IFRD2 IGF2BP3 IGFBP3 IGFBP7 JADE2 KLF6 KLHL9 KRT14 KRT17 KRT18 KRT5 KRT6B KRT7
LDHB LIMCH1 LOX LPAR1 LSM5 LYPLA1 MAFB MAP1B MAP7 MCM2 MCM3 MCM4 MCM5 MCM6 MFAP2 MGLL MLLT11 MRPL15 MT1E MTHFD1 MYH11 NIBAN1 NME4 NMI NNMT
NNT PAFAH1B3 PARP2 PDLIM2 PFAS PLAAT4 PLPP2 PNMA2 POSTN PSMB8 PSMB9 PTGIS RFTN1 RGS5 RRM1 S100A11 S100A2 S100A4 SAMD4A SDC1 SFN SLC5A6 SORBS3 SPRY2 SULF1
SYNM TACSTD2 TAGLN TARP TFPI TGFB1I1 TLE2 TMEM176B TNFAIP2 TNFSF10 TP53 TP63 TPM1 TRD TRDV3 TRIP6 TSKU VCAN WARS1 WEE1 WNT5A ZBTB38 ZEB1

Gene list: LJP006 HS578T 24H-BI-2536-1.11
